decitabine DB01262 human GSE9118 sample 2703
Homo sapiens, Enrichr library Drug Perturbations from GEO

Study: GSE9118
Set type: genes differentially expressed after treatment with a drug or compound
Resource: http://www.ncbi.nlm.nih.gov/geo/

Up-regulated or higher (271):
EHD4, ITM2B, TMSB10, SLC25A6, SARS1, CTAG2, ARHGAP29, FAU, HLA-J, SDC4, SUB1, SPRY2, HMGA1, NOMO2, KRT18, NPTX2, ANXA6, LAPTM5, PCCB, SHC1, CYB5R3, LAPTM4B, RPL36AL, MMP1, TPT1,
NOP53, UBB, LAPTM4A, UBC, MT1X, RPS3A, COXFA4, FKBP11, APLP2, TSC22D1, FTL, RPL12, CSGALNACT1, SERPINA3, ALDH1A3, RPL3, HPCAL1, GPX3, LIMA1, DAP, LRP10, DNAJB9, LGALS3BP, RPS23, ATP1B1,
IGFBP2, MAP1LC3B, ODC1, NDUFB5, HLA-A, CEBPB, SKP1, FUCA1, MYDGF, UPP1, NDUFA13, RPL23A, DUSP5, UQCRQ, NDRG1, COPB2, LAMB3, CTNNAL1, ACTG1, MMP2, ATP5F1E, PSAP, RPL39, CD99, FSTL1,
ISCU, RPN2, IL1B, RAC2, RPL24, SEC31A, PFDN2, TMBIM6, TAF10, CD63, APOD, GDF15, RTEL1, COX6A1, CAPG, COX6C, B2M, GFPT2, GABARAPL2, CCL20, SQOR, SFN, GSDME, POLB, COX5B,
SINHCAF, RPL9, TXNIP, ISG20, APOC2, LY6E, SRGN, PARK7, HLA-B, RPS8, MYL12B, CAMK2N1, TINAGL1, COX7A2, RPL11, ITM2C, PLAU, ZYX, LOC100505584, STC1, GABARAP, RPLP1, NDUFA1, ADGRG1, ATP5F1B,
BASP1, UBA1, HLA-G, TAX1BP3, FDFT1, S100A11, RPL32, TP53I3, S100A6, SQLE, CTSH, KRT81, PTTG1IP, PABPC3, CMTM6, DDOST, CIAO2B, YBX3, LIPA, MGP, SDCBP, CTSD, RPL35A, RABAC1, IL13RA2,
GLRX, YPEL5, RPS3, COX8A, MAGED1, CYTL1, CD9, RPS27L, APP, TMEM258, TYR, HADHB, IL1A, IGFBP6, IGF2BP2, FTH1, GADD45A, IFITM3, RPL19, RPL13, RPS18, SAT1, TIMP1, G0S2, RPL38,
RPL27, GRN, PDLIM1, CDKN1A, IFI16, BTG1, HERPUD1, DUSP6, LXN, RPL8, TMEM59, RPL36A, ATP6V1G1, CCN2, HEXB, CAPNS1, FHL1, MCL1, TMSB4X, CST3, RPL21, CD81, ATF4, SLC38A2, RASA1,
VAT1, TRIB3, EEF1A1P9, FTH1P5, SPP1, RTL8C, HLA-E, EIF3H, GNAS, RPS28, BSG, IFITM2, WFDC1, VAPA, CARS1, BCAP31, DMBT1, ERCC1, PLIN3, RPS15A, SERPINE1, PAEP, MSMO1, DUSP1, P4HB,
MXRA7, BNIP3L, QPRT, PLK2, RCN1, H2BC12, CTSB, SLC67A1, MORF4L1, NPC2, DKK1, RRAS, RPL7A, CSTB, SPANXC, BHLHE40, IGFBP3, PMEL, RPS19, LTA4H, MSN, SSR4, SAA2, SPANXB1, TM9SF2,
RPL18AP3, PDIA5, EPHA2, WDR1, RPL31, TMEM230, CHCHD2, IMPDH2, EIF4A2, ANXA1, GARS1, RACK1, HLA-C, IER2, MT1E, SCD, BAG6, ID1, TXNRD1, ATP5PD, MT2A

Down-regulated or lower (329):
ACSL3, ACTB, ADRM1, ADSL, AKR1B1, ALG8, ANP32B, ANXA2, AP2S1, ARPC1A, ARPC5, ARPC5L, ASF1B, ATAD2, ATOX1, ATP5F1A, ATP5MC3, BAMBI, BANF1, BIRC5, BZW2, C1QBP, CANX, CAPRIN1, CBFB,
CBR3, CCNA2, CCNB2, CCT2, CCT3, CCT4, CCT5, CCT6A, CCT7, CD74, CDC20, CDC42SE1, CDC45, CDC6, CDCA3, CDCA4, CDCA8, CDK1, CDK2, CDK2AP1, CDK4, CENPU, CHCHD3, CKS1B, CLIC1,
CMC2, CNP, COA3, COPS3, CORO1C, CS, CSE1L, CSNK2B, CTPS1, CYC1, CYCS, DAAM2, DAG1, DCTPP1, DDX1, DDX39A, DDX39B, DEK, DHX15, DKC1, DNAJA1, DNAJC9, DSTN, DTL, DTYMK,
DUT, EEF1B2, EEF1G, EEF2, EIF3K, EIF4A1, EIF4EBP1, EIF4G1, EIF4G2, EIF5, EMG1, ENO1, ETF1, EXOSC9, FAM111A, FBL, FEN1, FH, FOSL1, FOXM1, FXYD5, G3BP1, GGCT, GINS1, GINS2,
GLRX2, GMNN, GNG5, GPI, GPRC5A, H1-0, H2AZ1, H3-3B, H3P6, HAT1, HAX1, HMGB1, HMGB2, HMGN2, HMGN3, HNRNPA2B1, HNRNPAB, HNRNPF, HNRNPK, HNRNPM, HNRNPR, HRAS, HSP90AA1, HSP90AB1, HSPA8,
HSPD1, HSPE1, IFNGR2, IFRD2, IGSF3, IRAK1, ITGAE, JTB, KIF4A, KPNA2, KPNB1, LDHA, LIF, LMNA, LPXN, LRRC59, MAD2L1, MAT2A, MATR3, MCM10, MCM2, MCM3, MCM5, MCM6, MCM7,
MELK, METTL17, MFSD12, MIR1244-3, MLLT11, MMADHC, MOK, MORF4L2, MRPL15, MRPL3, MRPL35, MRPL42, MRPL58, MT1H, MT1HL1, MTCH2, MTHFD1, MYBL2, MYL6, NCAPG2, NDUFC1, NEDD8, NHP2, NME1, NME4,
NOL11, NONO, NPM1, NQO1, NSA2, NUCLEOLIN, NUP85, NUSAP1, PA2G4, PAICS, PBK, PCBP1, PCLAF, PCNA, PEA15, PFKM, PFN1, PGAM1, PHACTR1, PHB2, PIEZO1, PIMREG, PITPNB, PLAT, PLOD3,
PMP22, POLR3K, POMP, PPIA, PPIF, PPP1CA, PPP2CA, PRC1, PRIM1, PRMT1, PRMT5, PSMA1, PSMB4, PSMB5, PSMB7, PSMC1, PSMC3, PSMD1, PSMD14, PSMD6, PSMG1, PTBP1, PTDSS1, PTGES3, PTMA,
PTMAP5, PTTG1, PYGB, QDPR, RAB5IF, RAB8A, RAN, RANBP1, RANGAP1, RBMX, RFC3, RFC4, RPL13AP6, RPS15, RPS26, RPS27A, RPS4Y1, RRM1, RRM2, RRS1, S100A10, SAE1, SELENOT, SERBP1, SF1,
SFPQ, SGK1, SH2B3, SLBP, SLC20A1, SLC25A11, SLC25A5, SLC43A3, SLC4A2, SLC7A5, SLIRP, SMC4, SNRPB, SNRPB2, SNRPD3, SNRPG, SOX10, SPCS2P4, SRP9, SRSF1, SRSF2, SRSF3, SSRP1, STRA13, SUPT16H,
TALDO1, TARDBP, TARS1, TFDP1, TFRC, TGFBI, THBS2, TIMM13, TIMP3, TKT, TMED2, TMEM106C, TMEM14A, TMEM248, TMX1, TNC, TNFRSF12A, TOMM6, TOP2A, TPM1, TPX2, TRA2B, TRIM28, TRIP13, TRMT5,
TUBA1A, TUBA1B, TUBA1C, TUBB, TUBB3, TUBB4B, TUBB6, TUBG1, TUFM, TYMS, U2AF1, UBE2C, UBE2M, UBE2S, UFD1, UGP2, UQCRC1, VBP1, VDAC1, VDAC3, VIM, XRCC5, YBX1, YWHAH, YWHAQ,
YWHAZ, ZNF207, ZNF706, ZWINT
